# BRD-K12343256_trametinib_HEPG2_24_h_1.11_um

Organism: Homo sapiens
Source: Harmonizome dataset LINCS L1000 CMAP Signatures of Differentially Expressed Genes for Small Molecules
Set type: small molecule perturbation
Association: gene-small molecule associations by differential expression of gene following small molecule perturbation
Measurement: gene expression by L1000 assay

Increased expression (127):
1060P11.3, ABAT, ABCA5, ABHD4, ACAA1, ACSF2, ACSL1, ADGRG2, AGT, AKR1C1, AKR1C2, AKR1C3, ALAD, ALDH1A1, ALDH3A2, ALDH6A1, ANG, ANPEP, ANXA4, APOA1, APOC1, APOC3, APOM, AUH, BLNK,
BLVRB, C1orf115, C5, CAT, CCDC92, CCNG2, CDKN2C, CDO1, CEBPA, CES1, COBLL1, CSTA, CYB5A, CYP27A1, DAAM1, DACH1, DAG1, EMX2, EPHX1, ERBB2, FABP1, FADS1, FADS2, FAM117A, FCGRT,
FGG, FOXO4, FZD5, GDPD5, GLUL, GM2A, GPC3, GPER1, GPM6B, GSTA4, HLA-DQA1, HMGCS1, HMGCS2, HMGN3, HMOX1, HOXA5, HSDL2, IL17RB, IMPA2, KLHDC2, KMO, LMO2, LSP1, LSS, LYST,
MAF, MAGED1, MINDY1, MSMO1, MTSS1, MVP, NFIL3, NUPR1, OBSL1, OPN3, PAH, PBLD, PCK1, PDZK1, PECR, PEX11A, PGRMC2, PIK3R1, PLEKHF2, PLPP3, PNRC1, PTGDS, RAP2A, RNASE4, RXRA,
SCD, SCGB1D2, SCGB2A2, SEL1L3, SEMA5A, SERPINA1, SERPINA5, SESN1, SIDT2, SLC47A1, SNN, ST6GALNAC2, SULT1A1, SULT1A2, TM7SF2, TMEM97, TMSB15A, TMT1A, TNS3, TSKU, TSPYL5, UBE2L6, UGDH, VAT1, YPEL5,
ZNF292, ZNF91

Decreased expression (117):
- AGPAT5 (1-acylglycerol-3-phosphate O-acyltransferase 5)
- AKAP12 (A-kinase anchoring protein 12)
- ANXA3 (annexin A3)
- AQP3 (aquaporin 3 (Gill blood group))
- AREG (amphiregulin)
- BMP4 (bone morphogenetic protein 4)
- C1QBP (complement C1q binding protein)
- CCN1 (cellular communication network factor 1)
- CCN2 (cellular communication network factor 2)
- CCND1 (cyclin D1)
- CD55 (CD55 molecule (Cromer blood group))
- CD58 (CD58 molecule)
- CEMIP2 (cell migration inducing hyaluronidase 2)
- CLDND1 (claudin domain containing 1)
- COL6A3 (collagen type VI alpha 3 chain)
- CXCL8 (C-X-C motif chemokine ligand 8)
- CYCS (cytochrome c, somatic)
- DDX21 (DExD-box helicase 21)
- DPH2 (diphthamide biosynthesis 2)
- DUSP5 (dual specificity phosphatase 5)
- DUSP6 (dual specificity phosphatase 6)
- EGR3 (early growth response 3)
- EIF5A (eukaryotic translation initiation factor 5A)
- ELK3 (ETS transcription factor ELK3)
- EMP1 (epithelial membrane protein 1)
- ENC1 (ectodermal-neural cortex 1)
- ENO1 (enolase 1)
- ENO2 (enolase 2)
- EPCAM (epithelial cell adhesion molecule)
- EPHA2 (EPH receptor A2)
- F2RL1 (F2R like trypsin receptor 1)
- FAM3C (FAM3 metabolism regulating signaling molecule C)
- FAT1 (FAT atypical cadherin 1)
- FHL2 (four and a half LIM domains 2)
- FOSL1 (FOS like 1, AP-1 transcription factor subunit)
- GAL (galanin and GMAP prepropeptide)
- GALNT7 (polypeptide N-acetylgalactosaminyltransferase 7)
- GEM (GTP binding protein overexpressed in skeletal muscle)
- GLRX (glutaredoxin)
- GREM1 (gremlin 1, DAN family BMP antagonist)
- GTPBP4 (GTP binding protein 4)
- GYG1 (glycogenin 1)
- HBEGF (heparin binding EGF like growth factor)
- HES1 (hes family bHLH transcription factor 1)
- HMGA1 (high mobility group AT-hook 1)
- IER3 (immediate early response 3)
- IFRD2 (interferon related developmental regulator 2)
- IGFBP4 (insulin like growth factor binding protein 4)
- IGHM (immunoglobulin heavy constant mu)
- IGKV4-1 (immunoglobulin kappa variable 4-1)
- IGL (immunoglobulin lambda locus)
- INHBA (inhibin subunit beta A)
- INPP1 (inositol polyphosphate-1-phosphatase)
- ITGB5 (integrin subunit beta 5)
- KLK10 (kallikrein related peptidase 10)
- KRT8 (keratin 8)
- LAMP5 (lysosome associated membrane protein 5)
- LCN2 (lipocalin 2)
- LGALS8 (galectin 8)
- LIF (LIF interleukin 6 family cytokine)
- MAB21L2 (mab-21 like 2)
- MAFF (MAF bZIP transcription factor F)
- MAK16 (MAK16 homolog)
- MCL1 (MCL1 apoptosis regulator, BCL2 family member)
- MMP9 (matrix metallopeptidase 9)
- MT1E (metallothionein 1E)
- MYC (MYC proto-oncogene, bHLH transcription factor)
- NNMT (nicotinamide N-methyltransferase)
- NOLC1 (nucleolar and coiled-body phosphoprotein 1)
- NOP16 (NOP16 nucleolar protein)
- NPM3 (nucleophosmin/nucleoplasmin 3)
- NR4A2 (nuclear receptor subfamily 4 group A member 2)
- NT5E (5'-nucleotidase ecto)
- ODC1 (ornithine decarboxylase 1)
- PDAP1 (PDGFA associated protein 1)
- PDLIM3 (PDZ and LIM domain 3)
- PFDN2 (prefoldin subunit 2)
- PFKP (phosphofructokinase, platelet)
- PHLDA1 (pleckstrin homology like domain family A member 1)
- PHLDA2 (pleckstrin homology like domain family A member 2)
- PLAU (plasminogen activator, urokinase)
- PLAUR (plasminogen activator, urokinase receptor)
- PMP22 (peripheral myelin protein 22)
- PNO1 (partner of NOB1 homolog)
- PNP (purine nucleoside phosphorylase)
- PRMT1 (protein arginine methyltransferase 1)
- PRNP (prion protein (Kanno blood group))
- PUM3 (pumilio RNA binding family member 3)
- PUS7 (pseudouridine synthase 7)
- RPP25 (ribonuclease P/MRP subunit p25)
- RRM2 (ribonucleotide reductase regulatory subunit M2)
- SERPINE1 (serpin family E member 1)
- SFRP4 (secreted frizzled related protein 4)
- SLC16A3 (solute carrier family 16 member 3)
- SLC25A32 (solute carrier family 25 member 32)
- SLC39A14 (solute carrier family 39 member 14)
- SLCO4A1 (solute carrier organic anion transporter family member 4A1)
- SOX4 (SRY-box transcription factor 4)
- SPRY2 (sprouty RTK signaling antagonist 2)
- SPTBN1 (spectrin beta, non-erythrocytic 1)
- STC1 (stanniocalcin 1)
- STIP1 (stress induced phosphoprotein 1)
- TACSTD2 (tumor associated calcium signal transducer 2)
- TCN1 (transcobalamin 1)
- TFAP2C (transcription factor AP-2 gamma)
- TFRC (transferrin receptor)
- THBS1 (thrombospondin 1)
- THBS2 (thrombospondin 2)
- TM4SF1 (transmembrane 4 L six family member 1)
- TNC (tenascin C)
- TNFRSF10B (TNF receptor superfamily member 10b)
- TNFRSF12A (TNF receptor superfamily member 12A)
- UBE2S (ubiquitin conjugating enzyme E2 S)
- VCAN (versican)
- WDR3 (WD repeat domain 3)
- YBX3 (Y-box binding protein 3)
- YES1 (YES proto-oncogene 1, Src family tyrosine kinase)
